Organism: Homo sapiens
Source: Enrichr library RNAseq Automatic GEO Signatures Human
Set type: genes differentially expressed between conditions of a GEO RNA-seq study

Up-regulated or higher (250):
ABAT, ABCC3, ABCC5, ACTC1, ACTG1, ADARB1, ADGRA2, ADGRA3, ADPRHL1, AK4, AKR1C3, ALDH1A3, ALDH2, ANGPT1, ANKRD1, AQP3, ARHGAP23, ARSI, ATP13A3, ATP2A2, B4GALT1, BAMBI, C1QTNF1, CALU, CARHSP1,
CCDC8, CCL26, CCN2, CCN4, CCPG1, CDC42EP4, CDCA7L, CDKN1A, CEACAM1, CEMIP, CHI3L1, CLDN11, CLDN7, CLU, CNN2, CNN3, CNR1, COL1A1, COL5A1, COLEC12, COMP, COTL1, CPPED1, CRABP2, CRISPLD2,
CRYAB, CTHRC1, CTNNAL1, CUL4B, CXCL12, CYP26B1, CYP27B1, DAB2, DDIT4L, DENND2B, DHRS3, DNAJB1, DPYSL3, DTX4, DUSP4, EEF1A1, EFEMP1, EIF4EBP2, ELL2, ELN, ENAH, ENO1, EPAS1, ERRFI1, F3,
FADS1, FADS2, FAM20A, FBN1, FBN2, FHL1, FIBIN, FNBP1, FTH1, FTL, GABRQ, GALNT2, GAS1, GAS7, GFPT2, GLA, GOLPH3, GRIA1, GTF2IRD1, GTF3C1, GXYLT2, GYS1, HAND2, HAS1, HDAC1,
HEG1, HKDC1, HMOX1, HOXC8, HPD, HSPA1A, HSPA1B, HSPA6, HSPB1, HSPG2, ID1, ID3, IL13RA1, IL6ST, ITGA1, ITGA7, ITGA8, KRT7, LAMA3, LAMC1, LDHA, LEP, LEUTX, LMO7, LOXL2,
LRP1, LRRC17, LTBP2, MAN1A1, MAT2A, MBOAT2, ME2, MGST1, MID1, MME, MPI, MT-CO3, MYL9, MYOD1, NANS, NEDD9, NETO2, NID2, NMB, NMNAT2, NNMT, NPC1, NPTX2, NQO1, NR4A2,
NT5DC2, NXN, OBSCN, OLFML3, OSGIN1, P4HA1, PADI3, PAPPA, PAPSS2, PBX1, PC, PCYOX1, PDLIM3, PEG10, PFKFB3, PGD, PHF10, PHF20, PINK1, PIP4K2A, PKDCC, PLAT, PLIN3, PLOD2, PLPP3,
PPA1, PPME1, PPP1R3C, PRDX1, PRSS12, PRUNE2, PSAP, PSD3, PSG1, PSG4, PSG5, PTGES, PTGR1, PTK7, PTPRJ, PTTG1IP, PXDN, RAB23, RALGPS2, RCN1, RETSAT, RHOBTB3, RILPL2, RPL3, RPLP0,
S100A6, SAT1, SDC2, SERINC2, SERPINF1, SESN3, SETD7, SH2D4A, SIPA1L1, SIRPA, SLC12A8, SLC16A2, SLC1A1, SLC2A1, SLC2A10, SLIT3, SOCS6, SPARC, SRD5A3, ST3GAL5, STEAP4, SVEP1, TBC1D4, TENM2, TENT5B,
TFRC, TGFB3, TGFBI, TGM2, THRB, THY1, TNFAIP6, TNK1, TPCN1, TPM2, TRIOBP, TXNRD1, UCP2, UGDH, USP2, USP53, VCAN, VEGFA, VMO1, VSIR, WNT5A, ZNF106, ZNF217, ZNF3, ZNF395

Down-regulated or lower (250):
ABL2, ABLIM3, ACTN2, AEN, AHRR, AKAP8L, ANO3, ANPEP, AP5Z1, APOL1, APOL2, APOL3, APOL6, AQP9, ARHGEF40, ARRDC3, ASNS, ATF3, ATF4, ATP10A, ATP6V1B2, B2M, B3GNT5, BACH1, BATF2,
BIRC3, BTG2, BTN3A1, C21orf91, C3, CAMK2D, CASP1, CCL5, CCNL1, CDH13, CEBPG, CFAP57, CFH, CHAC1, CHD2, CLK1, CMPK2, CNIH3, COL6A1, COL6A2, CRYM, CTSK, CTSS, CXCL10, CXCL11,
CYLD, DDB2, DDIT3, DDX60, DDX60L, DENND3, DHX58, DLX2, DTX3L, E2F7, EHD4, EIF2AK2, ELFN1, EPSTI1, ERAP1, EREG, ETS2, FILIP1L, FLCN, FNIP2, FOSL1, FZD8, GADD45B, GBP1, GBP3,
GBP5, GCA, GEM, GET4, GMPR, GORAB, GPR176, H1-0, H3C6, H4C8, HDAC9, HEATR9, HELZ2, HERC5, HERC6, HES4, HLA-B, HS3ST2, IFI16, IFI35, IFI44, IFI44L, IFIH1, IFIT1, IFIT2,
IFIT3, IFIT5, IFRD1, IL10RA, IL15RA, IL1A, IL24, IL32, IRF1, ISG15, ISG20, ITGA10, ITGA2, ITPR3, JUN, KCNT2, KDM6A, KLF10, KLF4, LAP3, LGALS9, LRRN3, LRSAM1, MAFF, MGLL,
MMP14, MMP19, MX1, MX2, MYD88, NAPA, NBPF19, NCOA7, NFKBIA, NLRC5, NMI, NR1D1, NR1D2, NTSR1, NUPR1, OAS1, OAS2, OAS3, OASL, PARP12, PARP14, PARP9, PATL1, PATL2, PCF11,
PHGDH, PLA2G4C, PLEKHA4, PLK2, PLSCR1, PMAIP1, PML, PNPT1, POU2F2, PPP1R15A, PPP4R4, PRRX1, PSAT1, PSMB8, PSMB9, PTGS2, RALA, RCAN1, RELB, RGMB, RGS2, RICTOR, RIGI, RND3, RNF114,
RNF175, RNF213, RPLP0P2, RPS6KC1, RRAGC, RSAD2, RSRC2, RTP4, S1PR3, SACK1G, SAMD9, SAMD9L, SCG5, SECTM1, SEMA3A, SERPINB10, SERPINB2, SERTAD1, SESN2, SFRP2, SH2D5, SLC15A3, SLC3A2, SLFN5, SNAPC1,
SNX9, SP100, SP110, SPAG9, SPRY2, SQSTM1, STAT1, STAT2, SYT7, TAP1, TAP2, TAPBPL, TBX21, TDRD7, TIPARP, TIPE3, TLR2, TLR3, TMEM140, TNFAIP3, TRAF1, TRANK1, TRIM21, TRIM22, TRIM25,
TRIM34, TRIM5, TRIM69, TSC22D1, TTLL11, TUFT1, TXNIP, TYMP, UBC, UBE2L6, USP18, VEGFC, VGF, WARS1, WLS, WTAP, XAF1, XPC, YARS1, YY1AP1, ZC3H12C, ZC3HAV1, ZNF281, ZNF844, ZNFX1

Gene list: Divergence Homeobox Eutherian Mammals GSE80282 2
Study: GSE80282
